Organism: Homo sapiens
Source: Enrichr library LINCS L1000 Chem Pert
Set type: genes differentially expressed after treatment with a drug or compound
Resource: https://clue.io/

Up-regulated or higher (124):
AASS ABCA1 ACTL7A ADAM28 ADAMTS7 ADCY2 ADCYAP1 AKT1 AKT3 ALDH3A2 ALDOB AMDHD2 AMT AMZ2 ANKRD12 APEH APOC4 APOE ARHGAP28 ARHGEF3 ARID5A ARL4A ASRGL1 ATG5 B3GALT1
BHMT BNC2 BTF3P11 C2CD5 C5 CALM1 CALU CAPRIN1 CASKIN2 CASP4 CASP5 CCDC144A CCL25 CCNB2 CCNF CCNH CD81 CDH3 CDHR1 CDKN2D CELF2 CELF3 CEP72 CEP76 CEP97
CFH CGGBP1 CLN3 COIL COL8A2 CPD CRY2 CXCL11 DBH DCAF10 DCUN1D4 DDIT4 DDX18 DHX9 DNAJC9 DPM2 DTL EDA EHMT1 ELAVL2 EP300 ERAP1 ERLIN1 ESR1 EZH1
FKSG49 FRZB FUT1 FZD9 GAPDH GAR1 GNAT3 GNG5 GRM1 HLF HS3ST3A1 IGFBP1 IGHM ITGB5 KANSL1L KCNK5 KDM6A KIF5C KLHL26 LAP3 MAIP1 MAPRE3 MISP MNAT1 NOSIP
NPHP4 NR0B1 NR0B2 PGGHG PIH1D1 PKP3 PLCE1 PLS1 PMM2 PRKAG2 PTK2B RALGDS RECK RUSF1 SLC27A3 SMC1A SYNE2 SYNGR3 TATDN2 TBC1D1 TCERG1 TMEM258 UBQLN2 WASHC3

Down-regulated or lower (87):
- COL10A1 (collagen type X alpha 1 chain)
- LSR (lipolysis stimulated lipoprotein receptor)
- KCNB2 (potassium voltage-gated channel subfamily B member 2)
- RADX (RPA1 related single stranded DNA binding protein, X-linked)
- TIMM17B (translocase of inner mitochondrial membrane 17B)
- NPRL3 (NPR3 like, GATOR1 complex subunit)
- APAF1 (apoptotic peptidase activating factor 1)
- ID4 (inhibitor of DNA binding 4)
- H2AC8 (H2A clustered histone 8)
- DEFB1 (defensin beta 1)
- GABBR1 (gamma-aminobutyric acid type B receptor subunit 1)
- CDKL5 (cyclin dependent kinase like 5)
- WASF3 (WASP family member 3)
- FLJ11292
- YWHAH-AS1 (YWHAH antisense RNA 1)
- PEBP1 (phosphatidylethanolamine binding protein 1)
- DTNA (dystrobrevin alpha)
- OXCT1 (3-oxoacid CoA-transferase 1)
- FBXW4P1 (F-box and WD repeat domain containing 4 pseudogene 1)
- FAM53B (family with sequence similarity 53 member B)
- GTF2A1 (general transcription factor IIA subunit 1)
- CCDC33 (coiled-coil domain containing 33)
- HBB (hemoglobin subunit beta)
- RPN1 (ribophorin I)
- POU4F3 (POU class 4 homeobox 3)
- CTTN (cortactin)
- CADM4 (cell adhesion molecule 4)
- CREBBP (CREB binding lysine acetyltransferase)
- CSH1 (chorionic somatomammotropin hormone 1)
- CEBPE (CCAAT enhancer binding protein epsilon)
- DHX34 (DExH-box helicase 34)
- BCL7A (BAF chromatin remodeling complex subunit BCL7A)
- PIGB (phosphatidylinositol glycan anchor biosynthesis class B)
- CTSE (cathepsin E)
- DAXX (death domain associated protein)
- DNAJC1 (DnaJ heat shock protein family (Hsp40) member C1)
- FGF18 (fibroblast growth factor 18)
- PHC1 (polyhomeotic homolog 1)
- CCDC40 (coiled-coil domain 40 molecular ruler complex subunit)
- ASB1 (ankyrin repeat and SOCS box containing 1)
- EBP (EBP cholestenol delta-isomerase)
- ETHE1 (ETHE1 persulfide dioxygenase)
- ARHGAP33 (Rho GTPase activating protein 33)
- EPHA4 (EPH receptor A4)
- TLE1 (TLE family member 1, transcriptional corepressor)
- DDX27 (DEAD-box helicase 27)
- GRK3 (G protein-coupled receptor kinase 3)
- EGFR (epidermal growth factor receptor)
- DLD (dihydrolipoamide dehydrogenase)
- STAT5B (signal transducer and activator of transcription 5B)
- ADK (adenosine kinase)
- CABP1 (calcium binding protein 1)
- MTA1 (metastasis associated 1)
- PPP1R7 (protein phosphatase 1 regulatory subunit 7)
- MAN2B1 (mannosidase alpha class 2B member 1)
- APOA1 (apolipoprotein A1)
- RPL23AP7 (ribosomal protein L23a pseudogene 7)
- POU4F2 (POU class 4 homeobox 2)
- PSMC6 (proteasome 26S subunit, ATPase 6)
- G6PC2 (glucose-6-phosphatase catalytic subunit 2)
- H2AZ2 (H2A.Z variant histone 2)
- ADGRB3 (adhesion G protein-coupled receptor B3)
- NRSN2 (neurensin 2)
- CPS1 (carbamoyl-phosphate synthase 1)
- PPID (peptidylprolyl isomerase D)
- IGF1R (insulin like growth factor 1 receptor)
- COL4A6 (collagen type IV alpha 6 chain)
- ANO10 (anoctamin 10)
- NTRK2 (neurotrophic receptor tyrosine kinase 2)
- ELMO1 (engulfment and cell motility 1)
- LAMB4 (laminin subunit beta 4)
- YME1L1 (YME1 like 1 ATPase)
- NDUFS3 (NADH:ubiquinone oxidoreductase core subunit S3)
- RAB27A (RAB27A, member RAS oncogene family)
- CCL18 (C-C motif chemokine ligand 18)
- DHRS2 (dehydrogenase/reductase 2)
- PRUNE1 (prune exopolyphosphatase 1)
- ARHGDIB (Rho GDP dissociation inhibitor beta)
- BEX4 (brain expressed X-linked 4)
- KCNN2 (potassium calcium-activated channel subfamily N member 2)
- NRXN2 (neurexin 2)
- ZNF821 (zinc finger protein 821)
- HAVCR1 (hepatitis A virus cellular receptor 1)
- ATP5MJ (ATP synthase membrane subunit j)
- HROB (homologous recombination factor with OB-fold)
- ISL1 (ISL LIM homeobox 1)
- ZNF862 (zinc finger protein 862)

Gene set: CPC007 A375 24H-BRD-K23673040-10.0
